Organism: Homo sapiens
Source: Enrichr library LINCS L1000 Chem Pert
Set type: genes differentially expressed after treatment with a drug or compound
Resource: https://clue.io/

Up-regulated or higher (127):
- GNAI2 (G protein subunit alpha i2)
- PLXNA1 (plexin A1)
- CCKBR (cholecystokinin B receptor)
- DMWD (DM1 locus, WD repeat containing)
- TEDC2 (tubulin epsilon and delta complex 2)
- EDNRA (endothelin receptor type A)
- ACAA2 (acetyl-CoA acyltransferase 2)
- ACOX3 (acyl-CoA oxidase 3, pristanoyl)
- GHR (growth hormone receptor)
- RARB (retinoic acid receptor beta)
- ZNF586 (zinc finger protein 586)
- ISOC1 (isochorismatase domain containing 1)
- DUSP1 (dual specificity phosphatase 1)
- APOE (apolipoprotein E)
- HBS1L (HBS1 like translational GTPase)
- AOC3 (amine oxidase copper containing 3)
- ZNF451 (zinc finger protein 451)
- CRADD (CARD and death domain containing adaptor protein)
- ITGB3 (integrin subunit beta 3)
- DCLK1 (doublecortin like kinase 1)
- EPOR (erythropoietin receptor)
- ATF4 (activating transcription factor 4)
- COL1A1 (collagen type I alpha 1 chain)
- FAM182B (family with sequence similarity 182 member B)
- GTF2E2 (general transcription factor IIE subunit 2)
- AIRIM (AFG2 interacting ribosome maturation factor)
- RELB (RELB proto-oncogene, NF-kB subunit)
- CAPN9 (calpain 9)
- MELK (maternal embryonic leucine zipper kinase)
- HSPH1 (heat shock protein family H (Hsp110) member 1)
- AKAP1 (A-kinase anchoring protein 1)
- DAPK1 (death associated protein kinase 1)
- GALC (galactosylceramidase)
- FHOD3 (formin homology 2 domain containing 3)
- EMG1 (EMG1 N1-specific pseudouridine methyltransferase)
- STUM (stum, mechanosensory transduction mediator homolog)
- CADM4 (cell adhesion molecule 4)
- CDKL3 (cyclin dependent kinase like 3)
- PLS1 (plastin 1)
- ALMS1 (ALMS1 centrosome and basal body associated protein)
- C1QL1 (complement C1q like 1)
- TRIM2 (tripartite motif containing 2)
- ARPP19 (cAMP regulated phosphoprotein 19)
- PMPCA (peptidase, mitochondrial processing subunit alpha)
- CLDN15 (claudin 15)
- EPS8L1 (EPS8 signaling adaptor L1)
- PNLIPRP2 (pancreatic lipase related protein 2 (gene/pseudogene))
- BAX (BCL2 associated X, apoptosis regulator)
- CORO1A (coronin 1A)
- MICOS10P1 (MICOS10 pseudogene 1)
- NR2F6 (nuclear receptor subfamily 2 group F member 6)
- CCDC144A (coiled-coil domain containing 144A)
- TEF (TEF transcription factor, PAR bZIP family member)
- AKR1C2 (aldo-keto reductase family 1 member C2)
- HMOX2 (heme oxygenase 2)
- DNASE1L3 (deoxyribonuclease 1L3)
- ARHGAP28 (Rho GTPase activating protein 28)
- ABR (ABR activator of RhoGEF and GTPase)
- ETV2 (ETS variant transcription factor 2)
- AKAP10 (A-kinase anchoring protein 10)
- BICC1 (BicC family RNA binding protein 1)
- CTSS (cathepsin S)
- HERC6 (HECT and RLD domain containing E3 ubiquitin protein ligase family member 6)
- TAF9B (TATA-box binding protein associated factor 9b)
- CYP51A1 (cytochrome P450 family 51 subfamily A member 1)
- DST (dystonin)
- NSG2 (neuronal vesicle trafficking associated 2)
- DNAH3 (dynein axonemal heavy chain 3)
- FOXN3 (forkhead box N3)
- PAGR1 (PAXIP1 associated glutamate rich protein 1)
- NPY (neuropeptide Y)
- KYAT3 (kynurenine aminotransferase 3)
- ANKRA2 (ankyrin repeat family A member 2)
- RFPL2 (ret finger protein like 2)
- VCAM1 (vascular cell adhesion molecule 1)
- CRISP1 (cysteine rich secretory protein 1)
- MCOLN1 (mucolipin TRP cation channel 1)
- IKBKB (inhibitor of nuclear factor kappa B kinase subunit beta)
- NOLC1 (nucleolar and coiled-body phosphoprotein 1)
- ALDH7A1 (aldehyde dehydrogenase 7 family member A1)
- ASGR2 (asialoglycoprotein receptor 2)
- IGHM (immunoglobulin heavy constant mu)
- GADD45A (growth arrest and DNA damage inducible alpha)
- EDA2R (ectodysplasin A2 receptor)
- NOTCH1 (notch receptor 1)
- DNMT3L (DNA methyltransferase 3 like)
- CA12 (carbonic anhydrase 12)
- BMP10 (bone morphogenetic protein 10)
- ST3GAL6 (ST3 beta-galactoside alpha-2,3-sialyltransferase 6)
- BNIP3 (BCL2 interacting protein 3)
- CRAT (carnitine O-acetyltransferase)
- ZNF593 (zinc finger protein 593)
- ALAS1 (5'-aminolevulinate synthase 1)
- APRT (adenine phosphoribosyltransferase)
- ARIH1 (ariadne RBR E3 ubiquitin protein ligase 1)
- IKBKE (inhibitor of nuclear factor kappa B kinase subunit epsilon)
- CCNA1 (cyclin A1)
- SLC14A2 (solute carrier family 14 member 2)
- SDHAF3 (succinate dehydrogenase complex assembly factor 3)
- COL6A3 (collagen type VI alpha 3 chain)
- TJP1 (tight junction protein 1)
- COL18A1 (collagen type XVIII alpha 1 chain)
- APBA1 (amyloid beta precursor protein binding family A member 1)
- KIR3DL1 (killer cell immunoglobulin like receptor, three Ig domains and long cytoplasmic tail 1)
- AKR1C3 (aldo-keto reductase family 1 member C3)
- CD3E (CD3 epsilon subunit of T-cell receptor complex)
- BASP1 (brain abundant membrane attached signal protein 1)
- POGLUT2 (protein O-glucosyltransferase 2)
- PROS1 (protein S)
- APOC4 (apolipoprotein C4)
- DMAC2 (distal membrane arm assembly component 2)
- CTBP1 (C-terminal binding protein 1)
- FBXO24 (F-box protein 24)
- CRH (corticotropin releasing hormone)
- CASQ2 (calsequestrin 2)
- CMA1 (chymase 1)
- PPIG (peptidylprolyl isomerase G)
- TRIM13 (tripartite motif containing 13)
- MAP3K4 (mitogen-activated protein kinase kinase kinase 4)
- CCND2 (cyclin D2)
- CTNNA1 (catenin alpha 1)
- DGKE (diacylglycerol kinase epsilon)
- KIT (KIT proto-oncogene, receptor tyrosine kinase)
- C3orf36 (chromosome 3 putative open reading frame 36)
- DECR2 (2,4-dienoyl-CoA reductase 2)
- CELSR3 (cadherin EGF LAG seven-pass G-type receptor 3)
- C1orf35 (chromosome 1 open reading frame 35)

Down-regulated or lower (89):
- LILRB3 (leukocyte immunoglobulin like receptor B3)
- ALMS1 (ALMS1 centrosome and basal body associated protein)
- FGFR2 (fibroblast growth factor receptor 2)
- LRRC15 (leucine rich repeat containing 15)
- TCERG1 (transcription elongation regulator 1)
- SH3BP5 (SH3 domain binding protein 5)
- APOBEC3G (apolipoprotein B mRNA editing enzyme catalytic subunit 3G)
- CDX1 (caudal type homeobox 1)
- RFC2 (replication factor C subunit 2)
- DCLK2 (doublecortin like kinase 2)
- ALX3 (ALX homeobox 3)
- TMCO1 (transmembrane and coiled-coil domains 1)
- METTL4 (methyltransferase 4, N6-adenosine)
- DPH5 (diphthamide biosynthesis 5)
- RPAP1 (RNA polymerase II associated protein 1)
- ASMT (acetylserotonin O-methyltransferase)
- GRIN1 (glutamate ionotropic receptor NMDA type subunit 1)
- DAXX (death domain associated protein)
- PCM1 (pericentriolar material 1)
- RFX5 (regulatory factor X5)
- HAVCR1 (hepatitis A virus cellular receptor 1)
- AKTIP (AKT interacting protein)
- CYP2A7P1 (cytochrome P450 family 2 subfamily A member 7 pseudogene 1)
- CADM4 (cell adhesion molecule 4)
- BCR (BCR activator of RhoGEF and GTPase)
- CALY (calcyon neuron specific vesicular protein)
- PSMD10 (proteasome 26S subunit, non-ATPase 10)
- RRN3 (RNA polymerase I transcription factor RRN3)
- CSPG5 (chondroitin sulfate proteoglycan 5)
- JPT2 (Jupiter microtubule associated homolog 2)
- NPRL2 (NPR2 like, GATOR1 complex subunit)
- CROCC (ciliary rootlet coiled-coil, rootletin)
- KHDC4 (KH domain containing 4, pre-mRNA splicing factor)
- KCND3 (potassium voltage-gated channel subfamily D member 3)
- GGCX (gamma-glutamyl carboxylase)
- NUSAP1 (nucleolar and spindle associated protein 1)
- FBXO28 (F-box protein 28)
- STAT5B (signal transducer and activator of transcription 5B)
- NMT1 (N-myristoyltransferase 1)
- TMPRSS3 (transmembrane serine protease 3)
- CBS (cystathionine beta-synthase)
- FGA (fibrinogen alpha chain)
- DMAC2L (distal membrane arm assembly component 2 like)
- GOLPH3 (golgi phosphoprotein 3)
- CDK5RAP3 (CDK5 regulatory subunit associated protein 3)
- TNPO2 (transportin 2)
- IFNA2 (interferon alpha 2)
- OSBPL1A (oxysterol binding protein like 1A)
- CRB1 (crumbs cell polarity complex component 1)
- NOC2L (NOC2 like nucleolar associated transcriptional repressor)
- CACNA1I (calcium voltage-gated channel subunit alpha1 I)
- PRR15L (proline rich 15 like)
- FKBP1A (FKBP prolyl isomerase 1A)
- METRN (meteorin, glial cell differentiation regulator)
- HFE (homeostatic iron regulator)
- TUBB6 (tubulin beta 6 class V)
- AKR7A3 (aldo-keto reductase family 7 member A3)
- RAP2C (RAP2C, member of RAS oncogene family)
- ASGR1 (asialoglycoprotein receptor 1)
- USP14 (ubiquitin specific peptidase 14)
- ATP5MG (ATP synthase membrane subunit g)
- CISD1 (CDGSH iron sulfur domain 1)
- OR7C1 (olfactory receptor family 7 subfamily C member 1)
- ARHGAP25 (Rho GTPase activating protein 25)
- DYRK1B (dual specificity tyrosine phosphorylation regulated kinase 1B)
- ARID3B (AT-rich interaction domain 3B)
- LOC100170939
- NOS3 (nitric oxide synthase 3)
- GUF1 (GTP binding elongation factor GUF1)
- ATP6V0C (ATPase H+ transporting V0 subunit c)
- BEX4 (brain expressed X-linked 4)
- NIPSNAP1 (nipsnap homolog 1)
- CLCNKB (chloride voltage-gated channel Kb)
- CEP43 (centrosomal protein 43)
- IFNGR1 (interferon gamma receptor 1)
- CAPN1 (calpain 1)
- CD247 (CD247 molecule)
- MTCL1 (microtubule crosslinking factor 1)
- DKK3 (dickkopf Wnt signaling pathway inhibitor 3)
- CEP57 (centrosomal protein 57)
- CLN3 (CLN3 lysosomal/endosomal transmembrane protein, battenin)
- COG2 (component of oligomeric golgi complex 2)
- GPR137 (G protein-coupled receptor 137)
- DTNA (dystrobrevin alpha)
- MST1R (macrophage stimulating 1 receptor)
- CDKN1C (cyclin dependent kinase inhibitor 1C)
- ACVR1 (activin A receptor type 1)
- SMNDC1 (survival motor neuron domain containing 1)
- BBS9 (Bardet-Biedl syndrome 9)

Gene set: CPC013 HT29 6H-s1085-10.0
